# CPC006 U937 6H-bml-259-80.0

Organism: Homo sapiens
Source: Enrichr library LINCS L1000 Chem Pert
Set type: genes differentially expressed after treatment with a drug or compound
Resource: https://clue.io/

Up-regulated or higher (123):
NRXN2 ADSL F5 GALR2 BTBD7 CLCC1 EDEM3 NPAS1 CALY NALF2 PATJ FBXO7 NR3C1 IFNA14 IMPG1 ATP2B3 TCTN1 RARB BAZ2A TAF4 KLHL27 MAPKBP1 TBX2 KCNK5 TIMM44
ATP6V0A1 HUNK HRH3 FBXO21 HUS1 CA3 B4GALT7 TGM2 IGFBP1 NOX1 ACD ASCL1 GMDS IGFALS YRDC RASA1 NR2F6 IFT81 GGCX NPBWR2 CAPG KCNA10 GOLGA1 ZNF451 IL17RC
AAGAB IL27RA FRMPD4 TGFBR2 AFF1 CASP1 LRP2 PRPF18 DPT CDH2 IPPK ATRX DDX31 TBC1D1 SLC27A3 IGHM ADAM28 NRG1 MPZL1 COX7C ATP2B4 ATP2B1 TJAP1 KCNA2 PTPRC
EID1 DAPK1 CDY1 ASPH ENDOU MRPL24 APOA1 ICAM1 MTHFD2 ITGB3 MTCL1 PHC1 SFRP1 HMBS ADCK2 KNL1 CD84 ST3GAL6 HLA-DQB1 ATP2A3 DYNC1LI2 PRR14 CTBP2 PPP2R5D DNAJC22
NR0B2 NR0B1 PLA2G2E PNLIPRP2 CD163 POU3F2 TCF12 PMPCA FHL2 LRBA ZKSCAN4 WASHC3 AKTIP PDE4DIP IGF2R DNMT1 KRT38 ACAA2 SYNRG HFE NOX4 CSNK1A1 CCND3

Down-regulated or lower (124):
CDK10, SPN, ATP6V1D, GABRR2, ACTB, FBP2, CEP57, SLC22A1, SEC61A2, SSTR3, PLP1, AOAH, BCAR3, PGRMC1, OSGIN1, KCNF1, HTATSF1, ST7, ERC2, CDK6, CYB5A, BOP1, ATP8B4, STAT5B, HCCS,
NRG1, FGF18, SLC38A6, ATXN7L1, PLXDC1, NRAS, FN1, ARF1, MTERF3, ZSCAN12, TSR3, PPP2R3C, GNPDA1, PPP1R14B, FDX1, ANKRD36BP2, POLR3F, ARSL, GLP2R, SNTB2, ADGRB3, CD47, H2BC8, ARRB2, BECN1,
SOX11, FBXW4P1, AXIN1, H3-3B, TBC1D30, TLCD3A, RIMS2, YJU2, PIK3C3, GATA3, CALM1, ADAM20, AVIL, CDC42, FAM163A, SRGN, SLC3A2, SQLE, PSMA2, ZNHIT2, EPB41L2, PLS3, DAO, IGHM, ALDH9A1,
ALMS1, H2BC5, BNC2, ATP6V0E1, ADAMTS2, SOD2, IL1B, CD68, TNFRSF4, FAM193A, ADCY2, PODXL, RFPL2, PSMA7, ACAT1, ARIH2, CCDC144A, CCNA2, SPPL2B, SLC30A10, BABAM2, TSPAN3, DNAAF2, FST, SESN1,
CLEC16A, RPL18, ECEL1, RNASEH2A, GFPT1, PCM1, PLXNB1, MELK, RGS5, CYP3A43, ZNF839, SERPINB3, COASY, SPINK2, GPRASP3, NQO2, RALA, SIKE1, ALDH4A1, PLS1, FGA, PLXNA1, CHIC2, ARMC8
